Organism: Rattus norvegicus
Source: Enrichr library DrugMatrix
Set type: genes differentially expressed in rat or human cells and tissues after a compound
Resource: https://ntp.niehs.nih.gov/drugmatrix/

Up-regulated or higher (331):
Aadat, Abcf2, Acadvl, Acat1, Acy1, Adamtsl4, Adprhl1, Agl, Auh, Aifm1, Akap17a, Akr1a1, Akr7a3, Aldh6a1, Amfr, Anapc11, Ankmy2, Anp32a, Anp32e, Apoo, Arl2bp, Arl6ip5, Arl8b, Atp1b1, Atp5f1a,
Atp5f1c, Atp5mc1, Atp5mc2, Atp5mc3, Atp5po, Atp6v0b, Bag3, Banf1, Bcap31, Bfar, Bhlhe41, Bkgd, Bpnt1, Bri3, Btbd2, Bud31, Bzw2, C10h1orf35, Ca14, Calm3, Cavin3, Ccnd2, Cct2, Cd2bp2, Cd74,
Cdc42ep3, Cdip1, Cdk11bl1, Cep19, Ciao2b, Cipc, Cisd1, Ckm, Clic2, Clic5, Cltrn, Coa5, Coprs, Copz1, Coq7, Cox17, Cox18, Cox6a2, Cox8b, Cryz, Cs, Csde1, Cstb, Ctdsp1, Ctnnal1,
Cxxc5, Cyb5a, Cyb5b, Cycs, Degs1, Doc2g, Dram2, Dusp7, Dync1li2, Echs1, Eef1b2, Eef1g, Ehd4, Eif3g, Eif3h, Emc10, Emc2, Emc3, Emc6, Epcam, Ephx2, Esd, Etfb, Fads3, Fam162a,
Fez2, Fh, Fhl1, Fmc1, Fxyd2, Gabarap, Gbe1, Gclc, Glul, Gpx3, Gspt1, Gstt3, Gtf2h5, Habp4, Hadhb, Hao2, Hbs1l, Hddc3, Hmgn1, Hnrnpk, Hsbp1, Hspb6, Hspb7, Immt, Irx4,
Isg20l1, Itga7, Itm2c, Ivd, Kdelr1, Kgd4, Klc1, Klf9, Kmt2b, Kmt5a, Kmt5c, Lamp1, Lamtor4, Ldaf1, Ldb3, Ldhb, LOC100910558, LOC685548, LOC690109, Lrp2, Lrpap1, Luc7l2, Mag, Mat2b, Mdh2,
Mfn1, Mgp, Micos10, Mif, Mrfap1, Mrpl10, Mrpl16, Mrpl3, Mrpl41, Mrpl43, Mrpl45, Mrps12, Mrps18b, Mrps35, Msrb1, Mtx2, Myl3, Mylk3, Mypn, Nap1l4, Napa, Ndufa10l1, Ndufa3, Ndufaf8, Ndufb11,
Ndufb2, Ndufb5, Ndufb7, Ndufs2, Ndufs7, Ndufv2, Nedd4, Nisch, Nit1, Nptxr, Nr0b2, Nr1d2, Nrbp2, Nudt16l1, Nudt3, Oxa1l, Oxr1, Pacc1, Pacsin3, Pah, Park7, Pcbp4, Pcca, Pccb, Pck1,
Pcsk7, Pde4dip, Pdp1, Perp, Pfdn1, Pgap6, Phb2, Pitpnb, Pkig, Plin3, Pln, Plpp7, Pmpca, Pnpla2, Podxl, Pole4, Polr2c, Ppp1ca, Ppp1r14c, Ppp2ca, Ppp2cb, Ppp2r1b, Prelid1, Prps1, Prr14,
Psma1, Psmd2, Ptgr2, Ptp4a3, Ptpn11, Pts, Pxmp2, Pyroxd2, Rab21, Rab29, Rab4a, Rai14, Rbbp7, Rbpms2, Rere, Retsat, Rhoa, Rhot1, Rnasek, Rnf10, Rock2, Rpl10a, Rpl12, Rpl23, Rpl32,
Rpl39, Rps15, Rps20, Rps8, Rpsa, Rtl8a, Sdhb, Sdhd, Selenoh, Serping1, Sesn1, Sf3b2, Sfr1, Sgcb, Sh3bgr, Slc19a1, Slc25a4, Slc25a52, Slc35f5, Slc3a1, Slc6a18, Slco2b1, Smap2, Snrpb, Snw1,
Sorbs2, Spp1, Stat3, Suclg1, Sumo3, Sypl1, Tagln, Tcea3, Tceal9, Tcp1, Tcp11l2, Timm10, Timm13, Timp2, Tle5, Tmed10, Tmem11, Tmem126a, Tmem134, Tmem147, Tmem256, Tmem38a, Tmod1, Tns1, Tomm22,
Trappc1, Trim63, Trim72, Trnt1, Tspan3, Tubb4b, Txlnb, Txn1, Txnip, Uba3, Ube2g1, Ube2l3, Ubl3, Ucp2, Umod, Uqcrh, Urm1, Usp2, Usp28, Usp5, Vdac2, Vdac3, Wbp2, Wdr83os, Wls,
Ybx3, Ypel3, Zc3h15-ps3, Zdhhc4, Zfand6, Zfp330

Down-regulated or lower (269):
Abra, Acaa2, Acadl, Acadm, Acads, Ackr3, Acsl1, Acsl3, Acta1, Acta2, Actn2, Adora3, Agrn, Ahdc1, Akr1b1, Alas1, Alas2, Anxa1, Anxa5, Aoc3, Arap1, Arhgap21, Atp2b1, Atp5pb, Babam2,
Bckdhb, Bmal1, Bmpr2, Btbd1, Btf3, Btg2, C1h19orf81, C1qbp, C20h6orf136, Calm2, Canx, Casq2, Cav1, Cavin2, Ccdc141, Ccdc80, Ccn2, Ccng1, Cd36, Cdkn1a, Cebpd, Cidea, Clns1a, Col4a1, Col4a5,
Col5a3, Copb2, Cops4, Coq3, Cox5a, Cryab, Csrp3, Ctbp1, Dab2ip, Dapk1, Ddx6, Dennd2b, Dennd5a, Depp1, Dhrs11, Dhrs7c, Dlc1, Dmac1, Dnajc15, Dnpep, Dot1l, Dsp, Dusp8, Dyrk2, Eef2,
Egln1, Ehd2, Eif5, Eln, Enc1, Etf1, Fam120a, Fblim1, Fech, Flna, Fos, Fth1, Fundc1, G0s2, Gask1b, Gda, Gdi2, Gfm1, Ghdc, Glod5, Gpc1, Gsta2, Hadh, Hip1, Hipk1,
Hprt1, Hrc, Hrg, Hspa5, Hspa8, Hspb8, Hspe1, Htra1, Htra3, Ibsp, Ifngr1, Igfbp5, Il2rg, Inhbe, Irf2bpl, Isca1, Jtb, Kank1, Kcnk3, Lamb2, Lamtor2, Laptm4b, Ldhal1, Lmcd1, Lmod2,
Loxl1, Lrrc4b, Ltbp4, Lum, Macrod1, Maged2, Man1c1, Map4k3, Marchf6, Mast4, Mdh1, Mfn2, Miga2, Mims1, Mlycd, Mmp2, Mpc1, Mrpl28, Mrpl42, Mrps23, Mrps24, Mrps33, Mrps5, Msl2, Mtus1,
Mxd4, Myadm, Mybpc3, Myh9, Naxe, Ndrg4, Ndufa5, Ndufb10, Ndufb8, Nedd8, Nek7, Nfib, Nlgn2, Nme2, Nomo1, Notch1, Nrep, Obscn, Pabir1, Palm2akap2, Pan3, Papolb, Paqr6, Pcbp1, Pcdh19,
Pcsk6, Pdia3, Pdk1, Pdlim3, Pecam1, Pecr, Penk, Pfdn5, Pgam1, Pkp2, Plat, Plekhf1, Plpp3, Pmp22, Pnrc1, Popdc2, Ppfibp1, Ppif, Ppp1cc, Ppp1r3c, Prdx2, Prph, Psma6, Psmb7, Ptgis,
Purb, Rack1, Resf1, Rfwd3, RGD1564906, Rmi1, Rpl10, Rps10, Rps17, Rps19, Rps3a, Rps6, Rrad, Rxrg, Scn1b, Scn7a, Selenof, Selenow, Sert1, Shank3, Slain2, Slc16a1, Slc25a3, Sln, Smad5,
Sox18, Sparc, Sparcl1, Sptbn1, Srsf11, Stt3b, Stx17, Sub1, Sulf2, Synj2, Tacr1, Tagln2, Tarbp2, Tcf4, Tfrc, Tgm2, Timp4, Tln1, Tmcc2, Tmed2, Tmem14c, Tmem82, Tnni3, Tob2, Tpd52l1,
Tpm1, Tppp3, Tpt1, Tspan12, Ttc1, Tuba1b, Ube2b, Ubr5, Uqcrc2, Urod, Use1, Vegfa, Vim, Vps51, Xirp1, Ywhah, Zcchc7, Zeb1, Zfp36l1

Gene list: 2-Amino-4-Nitrophenol-625 mg/kg in CMC-Rat-Heart-5d
